# CPC006 A549 6H-betamethasone-10.0

Organism: Homo sapiens
Source: Enrichr library LINCS L1000 Chem Pert
Set type: genes differentially expressed after treatment with a drug or compound
Resource: https://clue.io/

Up-regulated or higher (84):
ENPP1 SBSPON FLNA UBQLN2 ADH5 ADA EPS15 ARID5B CDC14B GULP1 EDA ARFIP1 EPS8L1 LGI1 BCAP29 FRZB CYTH1 NOX1 TMEM230 DNAI2 ATP6V0E1 PLS1 CCHCR1 ADRA2A CTAGE11P
SLC5A6 BPESC1 BUB1 PTGES NPHP4 TRIM13 AVP GLP2R NPY GUCY1B1 NOP14-AS1 ZNF586 CREB3L1 WNT7A RASGRF1 CTSE ACO2 ATF4 TIPARP GPER1 COL4A3 PKLR EIF5B IDH3B IL16
LAP3 C11orf71 CACNG5 DNAJC6 CYP1A2 PTPRF CCDC59 HBS1L CCDC144A CAPZA2 EHD2 AP1M2 DCAF6 ATG9A BTF3P11 FLT1 BTBD2 IL21R TBC1D1 STUM IGFBP1 PTGDR NPAS1 ANP32A HLA-DRA
ADRA2B EIF3M DPH2 IGSF9B WSB2 APBA1 PRCP REX1BD ARID4B

Down-regulated or lower (58):
- ALX3 (ALX homeobox 3)
- NMT1 (N-myristoyltransferase 1)
- AP3S2 (adaptor related protein complex 3 subunit sigma 2)
- CDHR1 (cadherin related family member 1)
- EDAR (ectodysplasin A receptor)
- AAK1 (AP2 associated kinase 1)
- ADAM12 (ADAM metallopeptidase domain 12)
- NOS3 (nitric oxide synthase 3)
- CAPNS1 (calpain small subunit 1)
- ATN1 (atrophin 1)
- RAC2 (Rac family small GTPase 2)
- ARMC9 (armadillo repeat containing 9)
- DOCK6 (dedicator of cytokinesis 6)
- ABHD6 (abhydrolase domain containing 6, acylglycerol lipase)
- F7 (coagulation factor VII)
- ERLIN1 (ER lipid raft associated 1)
- IGHA1 (immunoglobulin heavy constant alpha 1)
- ALG8 (ALG8 alpha-1,3-glucosyltransferase)
- TRMT5 (tRNA methyltransferase 5)
- GTF2E2 (general transcription factor IIE subunit 2)
- PPWD1 (peptidylprolyl isomerase domain and WD repeat containing 1)
- CBL (Cbl proto-oncogene)
- LYRM1 (LYR motif containing 1)
- SASH3 (SAM and SH3 domain containing 3)
- CRTC3 (CREB regulated transcription coactivator 3)
- FDFT1 (farnesyl-diphosphate farnesyltransferase 1)
- GOLGA2 (golgin A2)
- EIF1AX (eukaryotic translation initiation factor 1A X-linked)
- CDK16 (cyclin dependent kinase 16)
- CARMIL1 (capping protein regulator and myosin 1 linker 1)
- CRY2 (cryptochrome circadian regulator 2)
- BHLHE40 (basic helix-loop-helix family member e40)
- HOMER2 (homer scaffold protein 2)
- ALDH3A2 (aldehyde dehydrogenase 3 family member A2)
- FGA (fibrinogen alpha chain)
- PROS1 (protein S)
- NPR2 (natriuretic peptide receptor 2)
- CAPRIN1 (cell cycle associated protein 1)
- GDPD5 (glycerophosphodiester phosphodiesterase domain containing 5)
- PTK2B (protein tyrosine kinase 2 beta)
- SYK (spleen associated tyrosine kinase)
- AZI2 (5-azacytidine induced 2)
- AQP1 (aquaporin 1 (Colton blood group))
- PTPN2 (protein tyrosine phosphatase non-receptor type 2)
- CLDN7 (claudin 7)
- AKT1 (AKT serine/threonine kinase 1)
- APOC1 (apolipoprotein C1)
- TMCO1 (transmembrane and coiled-coil domains 1)
- ABCA5 (ATP binding cassette subfamily A member 5)
- NR3C1 (nuclear receptor subfamily 3 group C member 1)
- SH3BP5 (SH3 domain binding protein 5)
- CDKN2D (cyclin dependent kinase inhibitor 2D)
- ALDOB (aldolase, fructose-bisphosphate B)
- MAP2K4 (mitogen-activated protein kinase kinase 4)
- XBP1 (X-box binding protein 1)
- NPC1 (NPC intracellular cholesterol transporter 1)
- CACNA1I (calcium voltage-gated channel subunit alpha1 I)
- API5 (apoptosis inhibitor 5)
